Gene set: Cyclosporin A-70 mg/kg in Corn Oil-Rat-Spleen-0.25d
Species: Rattus norvegicus
Database: Enrichr library DrugMatrix
Set type: genes differentially expressed in rat or human cells and tissues after a compound
Resource: https://ntp.niehs.nih.gov/drugmatrix/

Up-regulated or higher (347):
Acp5, Wdr1, Lbr, Psmb10, Cxcl10, Tmem14c, Htra1, Rpl21, Trak2, Glul, Rpsa, Atp5mc2, Ptcd3, Gnb1, Eif2s1, Prps1, Selenow, Rpl10a, Arpc1b, Ybx1, Hmgn3, Son, Prr13, Btg2, Vdac2,
Stat3, Akr1a1, Ptprc, Fsaf1, Msl2, Ybx3, Fcna, Cxcl12, Gda, LOC641523, LOC366772, Rasa3, Tspan3, Tcp1, Adgre5, Rps20, Cnn2, Prex1, Rab21, Zcchc7, Klf4, Ccdc47, Abcc1, Srsf11, Rps8,
Tpm4, Copa, Txnip, Dennd4b, Zfp36l1, Ctss, Eif3g, Coro1b, Sik1, Hspa5, Ppp1cc, Notch2, Cd36, Anp32e, Kmt5a, Lrp1, Larp4b, Abi3bp, Rraga, Snx2, Plcg1, Etnk1, Snx3, Cd37, Cul3,
Use1, Uba2, Sub1, Kmt5c, Hmgb2, Ptpn18, Stat2, Supt16h, P4hb, Dnpep, Zfand6, Ttyh3, Arhgap45, Chd3, Sparc, Ddx6, Atp6v1c1, Tubb5, Ywhah, Txn1, Bloc1s2, Ets1, RT1-DMa, Pdia4, Prg2,
Flna, Itm2c, Pik3cd, Tmem204, Cops4, Rassf5, Prc1, C17h6orf62-ps1, Myo9b, Cnpy3, Apoe, Rps10, Irf1, Limd2, Vps29, Usp3, C1qc, Nubp1, S100a4, Snx5, Sptbn1, Rab11b, Mfge8, Prkd2, Skap2,
Cnppd1, Rpl10, Tmem256, Tmem50a, Rpl39, Xpo1, Cmpk1, Trim5, Cxxc5, Btf3, C1qb, Acta2, Mob1a, Stk38, Sypl1, Dek, Tmed2, Maf1, Ackr3, Coa5, Pts, Actl6a, Ctbp1, Sdcbp, Pnp,
Ndufb8, Eln, Ube2b, Mrpl17, Bcas2, Ccl6, Dusp7, Cd40, Rbm3, Uhrf2, Cotl1, Npm1, Eef1g, Pnrc2, Il2rg, Psmb3, Col4a1, Smap2, Ifngr1, RT1-DMb, Tuba1b, Eef2, RT1-Da, Aif1, Copz1,
Arap1, Rnf10, Nop53, Myh9, Lyz2, Rpl13a, Calm2, Serp1, Cox7a2l, Ppp1r18, Snrpb, Cdv3l1, Comt, Nisch, Hnrnpk, Lck, Cdc50a, Pttg1ip, Eif5, Ubqln1, Fmnl1, Pgk1, LOC685548, Pfdn5, Ly86,
Rps15, Uso1, Ltbp4, Copb2, Git2, Csrp1, Pgam1, Snw1, Trim28, C1qa, Thada, Unc93b1, Tubb4b, Arhgef18, Jak3, Arf5, Cd53, Arf4, St3gal5, Cdh1, Hnrnpa1, Pon2, Snrpel1, Sec11a, Stk10,
Plac8, Nap1l1, Jchain, Psmb7, Itgb2, Zc3h7a, Pum2, Cln6, Cib1, Cfl1, Igfbp3, Hnrnpf, Helz2, Csde1, Cbfb, Gstp1, Tpt1, Jtb, Hspa8, Crlf3, Ahcy, Ppp1cb, Lrg1, Rnaset2, Rnps1,
Calm3, Arhgdib, Lcp1, Lamp1, Selenof, Mast3, Nap1l4, C18h18orf32, Rbbp7, Lsp1, Pnrc1, Baz1a, Dnase1l3, Puf60, Pan3, Psme1, Cdc42, Rpl23, Macroh2a1, LOC100910973, Tagln2, Rab24, Ptp4a3, Fcgr3a, Ap2m1,
Selenop, Fbxl5, Kansl2, Ogt, Srsf5, Il16, Smim7, Hprt1, Ppp3ca, Rpl12, Rhog, Pde4b, Ppp1ca, Icam2, Lsm14a, Nfe2l2, Acaa2, Fnbp4, Fcmr, Ostf1, Ldha, Prkag1, Ankrd10, Shisa5, Eef1b2,
Tagln, Vegfa, Rpl29, Gmfg, Plec, Myo1g, Rere, Timm13, Alas2, Cltc, Cnot8, Immt, Rbm39, Hectd1, Rps6, Lat, B3GNT1, Zc3h15-ps3, Septin1, Hck, Sert1, Rps17, Atp5mc3, Septin4, Rack1,
Zfp36l2, LOC312678, Tyrobp, Vim, Wbp2, Gapvd1, Hnrnpm, Spcs3, Wipf1, Myadm, Phb2, Tln1, Fbln5, Anapc5, Fam76a, Arl5c, Rpl32, Gdi2, Canx, Cyb561a3, Tcf7, Psma6

Down-regulated or lower (253):
Abcb10, Abcb6, Abhd8, Abi1, Abtb2, Acyp1, Adora3, Adra1b, Akap4, Alad, Alox15, Alpk3, Anapc2, Anxa1, Araf, Arhgap8, Asgr2, Asic3, Asns, Asxl1, Atosb, Atp1a3, Atp5mf, Atp6v1f, Atraid,
B3gnt7, Baat, Banf1, Bnip3l, Bpgm, C9h2orf69, Capn15, Capn9, Carhsp1, Cbx5, Ccl5, Ccng1, Cd320, Cdc45, Cdca8, Cdk1, Cdr2, Ceacam9, Cenpe, Chst10, Clec4a3, Clybl, Cndp1, Cpeb4, Creb1,
Creg1, Crmp1, Ctla2a, Ctsh, Cxhxorf38, Cyb5a, Cyp1a1, Cyp2c22, Dapk1, Dbndd2, Ddx24, Deaf1, Dhrs1, Dhrs11, Dlgap5, Dohh, Dpf1, Dpm2, Dusp2, Dynll1, Echdc2, Efnb3, Eif4a1, Eif4e2, Emc6,
Exoc3l4, F5, Faap24, Fabp4, Fam111a, Fech, Foxa3, Foxm1, Foxn3, Fth1, Furin, Gask1b, Gatad2b, Ghdc, Gldc, Glod5, Gorasp1, Gpha2, Gpsm3, Gsr, Gss, Gsta2, Guk1, Gypc, Gzma,
Hal, Hfe, HIST1H4B, Hmga2, Hpn, Hrg, Hrk, Ibsp, Ikzf5, Inhbe, Iqgap3, Isca1, Isca2, Jkamp, Jun, Katnbl1, Kcna2, Khk, Klhl22, Kmt2b, Kti12, Lage3, Ldhal1, Leng9, Lgals3bp,
LOC120102456, Lrba, Lyl1, Mag, Map2k5, Marchf9, Mbd3, Med1, Mgat3, Mgp, Mknk1, Mkrn1, Mmp14, Mmp2, Mob2, Mpst, Mrps5, Mtrf1l, Mtus1, Muc17, Myo9a, Ndufv2, Neu2, Nfe2, Nipsnap3a,
Nlgn2, Nptxr, Npy, Nudt4, Numb, Olr1, Or7a38e, Orm1, P2rx2, Pabir1, Papss1, Pcmtd2, Pcna, Pcsk7, Pcyt1a, Pecr, Perp, Pgap6, Pip5k1c, Pkd2, Pklr, Pld2, Pola2, Polr2i, Pom121,
Popdc2, Ppm1f, Ppp4r3a, Prap1, Prdx2, Prf1, Prpf39, Prph, Prpsap2, Psmd11, Ptpn7, Racgap1, Rai14, Rapsn, Rec114, Rfc2, Rgr, Rhoc, Rpl6, Rps19, Rps5, Rrp7a, Rsad2, S100a9, S100b,
Sars1, Scn4a, Septin5, Serpina3m, Serpini2, Sertad2, Setd1a, Sh2b1, Shmt2, Slc4a1, Slc7a12, Slc7a7, Slk, Slpi, Smad5, Smco4, Smox, Spon2, Src, Srgn, Srrm2, Sstr2, Stmp1, Stx1b, Swi5,
Tacr1, Taldo1, Tepsin, Tfrc, Thpol1, Tjap1, Tle5, Tln2, Tmcc2, Tmem158, Tmem41a, Tnf, Tnfsf12, Tpm2, Tpsb2, Trappc1, Trnt1, Ube2r2, Urah, Usp2, Vamp2, Vamp4, Vipr1, Vps25, Vps51,
Xpo7, Zfx, Zranb3
